Organism: Homo sapiens
Source: Harmonizome dataset CMAP Signatures of Differentially Expressed Genes for Small Molecules
Set type: small molecule perturbation
Association: gene-small molecule associations by differential expression of gene following small molecule perturbation
Measurement: gene expression by microarray

Increased expression (97):
FSHB, CA5B, LOX, OTULINL, SLC6A13, PLK3, TMEM63A, TGFBR3, NPY6RP, PTPRN2, ENTPD7, LILRB2, LOC730101, RPS28, ZBTB17, PTGS1, ICAM2, LTB4R, INPP5J, SUGP1, CD84, NPC1, MLXIPL, RND1, RAD54B,
DUSP13B, AIF1, KLHL27, TAF6L, MAPK8IP1, CDC25C, PDE4D, USP29, ACAP1, IFT27, MLXIP, YLPM1, CYP3A5, TBX10, CTRL, E2F5, OMD, SMAD5, NOX1, ZNF778, FLII, EIF1, SIGLEC9, BEGAIN, ABHD2,
ADCY9, ALDH7A1, C1orf105, MAX, FBXW7, TRIM62, CRYBG2, EFNA3, AQP3, MLLT3, VPS41, TRGV5, SLC35A2, OCRL, SLC13A3, PRAMEF11, KCNS1, MTAP, IFITM1, GPLD1, UTP18, MYH14, IL12RB1, AQP1, NF2,
RAB35, ACSF2, PAFAH2, FEZ1, TP53I11, PLK4, SEC61A2, CACNA1I, MMP25, THNSL2, CCDC85C, MAOA, IDS, TIAM2, ZNF492, H2AX, SLC23A2, TBC1D2, PCDHGA8, PDE4A, LTBP2, SAFB

Decreased expression (98):
ACP6, ADORA3, AMH, ATXN2, BGLAP, BRAF, CD79A, CDA, CENPT, CHMP1A, CKB, CNPY4, COQ6, CORT, CSGALNACT1, DNAJC1, DSPP, DTX4, EGR2, EPHB6, FGF23, FUZ, GABRA2, GNRH1, GPALPP1,
GPX2, GTF3C5, HCFC2, HERC6, HP, IFT70A, IL2, IL3RA, ITGA2, ITPRID2, KCNMB1, KLHL21, KLHL28, KLHL36, KLRG1, LAX1, LIME1, LINS1, LOC257152, LOC390998, MBTD1, MILR1, MIR22HG, MTERF1, MYL5,
NIPAL2, OCEL1, OPLAH, OR7E156P, PADI1, PDGFD, PDGFRL, PDLIM2, PGGT1B, PIGL, PIK3R2, PITX2, PLCB3, PPFIA4, PROCR, PTGES2, PYGB, QTRT1, RAB3IL1, RHOF, RTL8A, RUSC2, SCGB2A2, SIGLEC15, SLC25A23,
SNX15, SPATS2, STK16, TAGLN, TBC1D19, TCEA2, TFAP4, TIGD6, TLN1, TMEM184C, TRABD, TRAF1, TRDMT1, TTLL1, UPP1, VEGFC, WDR33, WNT16, ZNF215, ZNF701, ZNF76, ZNF768, ZNF862

Gene list: biotin-2428
